# GSE115328_6_v_0_lenalidomide_human

Organism: Homo sapiens
Source: Harmonizome dataset RummaGEO Drug Perturbation Signatures
Set type: drug perturbation
Association: gene-drug perturbation associations by differential expression of gene following drug perturbation
Measurement: gene expression by RNA-seq

osucll dmso 0 5h rep timepoint (h) 5 dose (micromolar) osu cll cell line vs osucll cc122 1 24h rep timepoint (h) 24 dose (micromolar) osu cll cell line (RummaGEO, )

Increased expression (314):
A2M, ABCA7, ACCS, ACSS2, ACVRL1, AGO4, AGPAT4, ALPK1, ANGPTL2, ANO8, ANO9, ANTXR2, ANXA9, AP3M2, APOBEC3F, APOBEC4, APOL6, ARGLU1, ARHGEF35, ARHGEF5, ARMCX4, ARMH1, ARRB1, ASCL1, ATG16L2,
ATP2B4, BATF2, BEX4, BSPRY, BTN3A1, BTN3A3, BTNL9, C10orf105, C16orf86, C1R, C1RL, CACNB3, CADPS2, CAPN11, CAPN14, CAPN3, CARMIL3, CASP10, CCDC24, CCDC50, CCL19, CCL2, CCL20, CD163L1, CD33,
CD4, CDK2, CFAP418, CHI3L1, CIMIP2B, CLCN1, CLDN12, CLDN23, CMKLR1, CORO1B, CORO6, CPA2, CPNE2, CRB2, CRTAP, CRYBG1, CSF1R, CSRNP1, CTNND1, CTTNBP2NL, CXCL10, CXCL16, CXCL9, CYP2S1, D2HGDH,
DENND10, DENND2B, DHX58, DLGAP1, DLGAP4, DLL4, DNAJB13, DNAJC18, DQX1, DTHD1, EFR3B, EIF2AK4, ELOVL7, ENC1, ENG, ENTPD2, ETV3L, ETV7, FBXL5, FCGR2A, FCRLB, FGL2, FLT3, FMOD, GABBR1,
GALNT6, GDPD5, GLB1L3, GNPDA1, GPM6A, GPR155, GPR162, GPR68, GRAMD1A, GRHL3, GSDMB, HCAR2, HOOK2, HPCAL1, IFIT2, IFIT3, IFITM3, IL10, IL13RA1, IL17RE, ILDR1, IRF2, ITGA7, ITGAM, ITGB1,
ITIH4, JMJD7, KALRN, KANK2, KAZALD1, KCNA5, KCNC4, KCNN3, KDSR, KIAA0513, KLF9, KLHL33, KYAT1, L3MBTL4, LAG3, LAMC2, LAP3, LDAF1, LGALS3BP, LGMN, LHFPL1, LILRB1, LIMA1, LMBR1L, LPCAT4,
LPIN3, LRP12, LZTS2, MARVELD1, MBOAT1, MCTP2, MILR1, MINDY1, MLKL, MMP14, MNMIP1, MOV10, MPZL2, MST1R, MTA3, MUC1, MUSK, MX2, MXRA8, MYO18A, MYO3B, MYO5C, NAGA, NIBAN3, NIPSNAP3B,
NLRP3, NMNAT2, NMRK1, NR2F2, NR4A2, NRXN3, NT5C3A, NT5E, OAS1, OAS2, OAS3, OCSTAMP, OR2I1, OR52N2, PAPLN, PAPSS1, PARP9, PCDHGC3, PCGF2, PCP4L1, PDE1B, PDGFRL, PECAM1, PEG10, PHF21A,
PHTF1, PIK3IP1, PIK3R3, PIPOX, PLA2G4C, PLCB2, PLCB3, PLSCR1, PM20D1, PMEL, PMP22, POU2AF1, POU6F1, PPARD, PPM1J, PPP1R13L, PRICKLE1, PRIMPOL, PRTFDC1, PSD3, PTGES3L, PTGR1, PTPRJ, PYROXD2, RAB3D,
RALB, RASA4B, RASGRF1, RASSF4, RBMS2, RDH5, RGS6, RGS9BP, RHAG, RIN2, RNF43, RNPEP, S100A9, SAA2, SAA2-SAA4, SALL2, SCGB1D1, SDCBP, SDR9C7, SEMA3A, SFXN3, SHTN1, SIAE, SLC16A5, SLC18B1,
SLC25A29, SLC25A35, SLC26A6, SLC44A1, SLC6A4, SLC9A9, SOX2, SP140, SPATS2, SPINK2, SPINT1, ST14, ST3GAL4, ST7L, STAP2, STAT1, STAT2, STING1, STOM, STX16, STX1B, SUCLG2, SV2A, SYK, TAF9B,
TBXAS1, TCEAL1, TDO2, THTPA, TMEM107, TMEM132A, TMEM169, TMEM268, TNFAIP2, TNFSF13, TNFSF13B, TP53INP2, TPM2, TREML1, TRIM6-TRIM34, TSPAN14, TSPAN15, TTC21A, TTC39C, TWSG1, TXNIP, UBA7, UBD, UBE2E1, UNC13A,
USP4, USP40, VCL, WDFY2, WIPI1, XAF1, YPEL2, YPEL5, ZAP70, ZBED11, ZMYND15, ZNF219, ZNF334, ZNF385A

Decreased expression (103):
MYC, CASTOR1, ACKR3, ID2, ID1, TIFA, CFAP46, MANEAL, TUBE1, TNFRSF9, ABHD6, CA5A, STAT5A, MFSD2A, COL1A1, AGMAT, ZFTA, SIRPA, WDR4, FHOD1, IGSF22, DNAJC25, HSPA1B, TBX1, TNFRSF18,
NR1D1, STEAP3, GPR137B, LPCAT1, NETO2, CCNA1, CD151, CCNI2, SLAMF7, LRFN3, CKM, SLC9C2, GLUL, BBS5, CACNA1H, TTLL8, MAL2, MKNK2, TLCD1, OR4K2, SPTBN4, FBRSL1, PCOLCE2, CCL22, KAZN,
KHDRBS3, LIPE, ZNF703, LIMS2, FOSL1, BCDIN3D, FJX1, DPPA3, CLCF1, IL1R2, DBNDD1, SERPINB2, FDXACB1, DNAJA2, TRA2B, MUCL3, GGTA1, KMO, CBFA2T3, DDN, STOX1, N4BP3, UMPS, CERS1, RXRA,
PRRT3, PSG3, MBOAT4, PHLDA1, JPH4, INHBE, PTAFR, NFKBIA, PRR29, FAM78B, STAT4, ACTL7B, NFKB2, RHOBTB2, NECTIN1, LMNB2, LRTM2, BRSK1, RHOF, ALKAL2, RASGRP2, OAF, PODXL2, DNAJB1, CLDN16,
SLC27A6, NOLC1, SLC43A3

Study: GSE115328
Link: https://rummageo.com/term-search?q=GSE115328
